Triple Tko Dnmt1 Dnmt3B GSE130686 1
Mus musculus, Enrichr library RNAseq Automatic GEO Signatures Mouse

Study: GSE130686
Set type: genes differentially expressed between conditions of a GEO RNA-seq study

Up-regulated or higher (250):
1700013H16Rik, A4galt, Abr, Acsbg3, Acsf2, Acsl3, Adam19, Aff1, Agk, AI464131, Aim2, Ak4, Akap1, Aldh18a1, Aldh1l1, Alox12, Alpl, Anxa4, Ap3b2, Hap1, Apod, Apol6, Aqp3, Arhgap17, Arhgef10l,
Asb8, Asns, Atp1b1, Atp2a3, Atp8b2, Axin2, Bcat1, Bcl2l14, Bdh1, Bhmt, Bhmt2, Bmp7, C130074G19Rik, C1s1, Cachd1, Capn1, Caskin1, Casp9, Ccdc43, Cd63, Cdkn1a, Cdx1, Cobl, Cpt1a, Creb3l2,
Crxos, Csrp1, Ctsb, Ctsc, Cttnbp2, Dazl, Ddc, Dlgap3, Dmgdh, Dnah2, Dnah8, Dqx1, Duox1, Dusp14, Ebp, Echdc2, Eef2k, Elf4, Eogt, Eomes, Epb41l4b, Ephb4, Epn2, Exoc6b, Fads1,
Fads2, Fam53b, Fanca, Fgf3, Frmd4b, Fzd10, Gbgt1, Gjb3, Gjb4, Gjb5, Gjc1, Grik3, Grin1, Grn, Grsf1, Gss, Gstp2, Hdac7, Hip1, Hk1, Hmga2, Hoxd9, Hspb8, Igdcc3, Igf2bp3,
Il34, Il6ra, Ildr1, Inpp5d, Irag2, Itpka, Jak3, Jakmip1, Kcnab3, Kcns3, Kdm3b, Kirrel1, Kit, Kras, Lamb2, Lrig1, Lrrc31, Lrrc34, Ly6a, Ly75, M1ap, Macroh2a1, Mal, Mapt, MARC2,
Mdfic, Meis2, Mitf, Mks1, Mlec, Mmd, Mppe1, Mpzl2, Msi1, Myh13, Myh7b, Myof, Nectin1, Nefl, Nefm, Nfatc2ip, Nfix, Nhsl3, Nlgn2, Nod2, Nos1, Nrm, Nt5e, Ntn1, Ntrk3,
Nup210, Nupr1, Oas1a, Oas1g, Oat, Odad4, Optn, Osbpl7, Osm, Pck2, Pde8a, Pecam1, Ggt1, Pigh, Pigs, Pkd2l1, Pla1a, Pla2g4e, Plekhg3, Plxdc1, Pou2f3, Pou6f1, Ppp1r14d, Pramel30, Prickle2,
Prrc1, Prss35, Ptges, Ptgfrn, Ptpn9, Tns1, Pycr1, Rab11fip5, Rab38, Rab43, Rac2, Rasgef1a, Rcn1, Reep1, Rell1, Retsat, Rftn1, Ror2, Rundc3a, Scd1, Scn2b, Sdr39u1, Sema4f, Sema6c, Serpinb1a,
Spic, Sfxn3, Sgk1, Sh2d4b, Sh3gl2, Sh3tc1, Sipa1l2, Sirpa, Slc12a7, Slc16a9, Slc18b1, Slc30a2, Slc39a11, Slc4a5, Slc52a3, Smtnl2, Src, Ssh1, Sting1, Stpg1, Tafa4, Tbx3, Tdrp, Tead4, Tfcp2l1,
Tigar, Tlx2, Tm9sf5, Tmbim1, Tmem231, Tmem82, Tnfrsf1b, Tnrc18, Top3a, Trap1a, Trim16, Trpm1, Tspan14, Ttc28, Ttyh2, Uhrf1, Unc5b, Vhl, Wsb1, Xaf1, Zbtb7b, Zc3hav1, Zfp282, Znrf2, Zscan5b

Down-regulated or lower (250):
Aass Adcy1 Adk AF067061 Agpat4 Ahnak2 Aire Ajuba Alyreffm13 Alyreffm14 Alyreffm15 Alyreffm16 Alyreffm17 Alyreffm5 Ank2 Ankrd6 Ap1s3 Arhgap29 Arhgef10 Ark2c Arrb1 Atcay Atp10a AU015836 AU022751
Basp1 Bcar1 Bcl2l11 Bcl6b Bnc2 Ca2 Cacna1b Capn3 Casz1 Ccnd2 Ccng2 Cdh3 Cdkn1c Cgn Cldn6 Cnn2 Coch Col18a1 Col4a1 Col4a2 Cpsf4l Creb3l1 Crmp1 Crocc2 Ctcfl
Ctnnal1 Cubn Cwc22rt1 Cwc22rt2 Cwc22rt4 Cwc22rt5 Cwc22rt6 Cwc22rt7 Dab2 Dbn1 Dlk1 Dll1 Dnajb5 Dnmt3a Dnmt3l Dppa4 Dpysl3 Dusp4 Dusp6 Ece1 Efnb2 Efs Egln3 Egr1 Elmo1
Emb Enah Enc1 Enox1 Enpp3 Epas1 Epcam Epha2 Esrp1 Ext1 F2r Fam167a Fgf15 Fgf17 Fgfr2 Fkbp10 Flnc Foxp1 Fstl1 Fzd7 Gfod1 Gfpt2 Gja1 Gldc Gli1
GM10040 Gm21033 Gm21036 GM21293 Gm3052 Gm45105 Gm9343 GM9864 Gng2 Gpc3 Gpx3 Grhl1 Grhl2 Gse1 Gtf2i Hapln4 Hck Htra1 Hunk Id1 Id2 Igfbp3 Igsf9 Ina Jag2
Jph4 Kbtbd11 Kdm4c Kif1a Kif26a Klhl13 Klhl7 Klhl8 Krt17 Lamb1 Lefty1 Lin28a Loxl2 Lrrn4 Lrp2 Lrrfip1 Mael Map3k15 Mbnl2 Mmp2 Mov10l1 Ms4a6d Msln Mtcl3 Myh6
Myl9 Myrf Nab1 Nab2 Ncan Nefh Nhs Noct Notch3 Otx2 Pafah2 Pcx Pcyt1b Pdzd2 Pdzd4 Peg10 Pfkl Phf19 Pim2 Pitpnc1 Piwil2 Plcg2 Plcxd1 Plk3 Pnp
Pou3f1 Prag1 Pramel16 Prdm1 Pros1 Prss50 Ptch1 Ptch2 Ptk2b Ptprf Ptprs Pxdn Rab31 Rab3il1 Rasd2 Raver2 Rcbtb2 Reg2 Rhpn2 Ripk4 Sack1h Scarb2 Septin6 Serpine2 Sfrp4
Shisa2 Skil Slc12a4 Slc27a2 Slc38a2 Slc38a4 Slc38a6 Slc66a2 Slc7a7 Sned1 Snrpn Soat1 Sort1 Sox21 Sox4 Spata13 Spn Spry4 Spta1 Sptbn2 Stmn2 Styxl2 Sulf1 Svil Syt11
Tcf15 Tcfl5 Tcstv2c Tek Tgm3 Thbs3 Tiam1 Tmem92 Trim35 Trim36 Trp53i11 Tspan7 Ttyh3 Ufsp2 Usp44 Zcchc3 Zcwpw1 Zfp334 Zfp365 Zfp423 Zfp462 Zfp532 Zfp697 Zic3 Zscan4f
